Organism: Homo sapiens
Source: Enrichr library RNAseq Automatic GEO Signatures Human
Set type: genes differentially expressed between conditions of a GEO RNA-seq study

Up-regulated or higher (250):
ACAP1, ACSL1, ADAM19, ADAMTS2, ADGRG3, ADM, AGFG1, ALOX15B, ALOX5, ALOX5AP, ALPL, AMPH, ANG, ANXA11, APMAP, AQP9, AREG, ARG1, ASB1, ASPH, BASP1, BCAM, BCL3, BCL6, BMX,
BTNL8, C1RL, C3orf86P, CA4, CD163, CD177, CD2, CD55, CDA, CEACAM1, CHI3L1, CLEC4E, CMTM2, CNTNAP3B, CR1, CREB5, CSF3R, CST7, CTB-50L17.14, CTD-3088G3.8, CXCL1, CXCR1, CXCR2, CYP19A1, CYP1B1,
CYSTM1, DAAM2, DACH1, DDIT4, DENND3, DGAT2, DHRS13, DNAH17, DOK3, DYSF, EDNRB, ELAPOR1, F12, F5, FAM20A, FCGR3B, FFAR2, FKBP5, FKBP8, FLOT1, FLOT2, FLVCR2, FMN1, FPR1, FPR2,
FURIN, FZD5, GAS6, GBA1, GCA, GLYCTK, GNG5, GPER1, GPR146, GRAMD1A, GRB10, GRINA, GYG1, GYPA, HCG27, HK3, HLX, HMGB2, HP, HRH2, HTRA1, IFI27, IL10, IL10RB, IL18RAP,
IL1R1, IL1R2, IL4R, IMPA2, IRAG1, IRF2BPL, IRS2, ITGA5, ITGA7, ITGAM, ITK, ITPKC, JAK3, KCNE1, KCNG2, KCNJ15, KLHL2, KREMEN1, KRT1, KRT23, LAMB3, LEF1, LETM2, LILRA6, LILRB4,
LIMK2, LMTK1, LONRF3, LRG1, LRP10, LTB4R, MAL, MANSC1, MAOA, MAP2K6, MAP3K6, MAP3K8, MAPK13, MCEMP1, MCTP2, MED25, MFGE8, MGAM, MGAM2, MKNK1, MMP25, MMP9, MS4A4A, MSRB1, MTARC1,
MTHFS, MTX1, MXD1, NAIP, NCF4, NDST2, NIBAN1, NISCH, NLRP12, NLRP6, NMNAT2, NPL, NSUN7, NT5DC2, OPLAH, PANX2, PDLIM7, PER1, PFKFB4, PGLYRP1, PGS1, PHC2, PHF21A, PIM1, PLB1,
PLBD1, PLIN2, PLIN3, PLIN4, PLIN5, PPARG, PPP1R3B, PRKCH, PROK2, PTGER2, PTGFR, PXN, RETN, RFX2, RIPOR2, RNASE1, RNASE2, RNASE4, RNF149, RNF24, RP11-10O17.1, RP11-327P2.7, RP11-484L7.2, S100A11, S100A8,
S100A9, SAP30, SBNO2, SEC14L2, SEMA6B, SERPINB2, SH3PXD2B, SHKBP1, SHOC1, SLA, SLC11A1, SLC1A3, SLC22A4, SLC26A8, SLC39A8, SLC45A4, SLC9A8, SLED1, SMAP2, SOCS3, SRPK1, ST20, ST3GAL2, STX3, TBC1D14,
TCF7, TECPR2, TGFA, THBD, TLE3, TMEM45B, TMIGD3, TMT1B, TNFAIP6, TNFRSF10C, TP53I11, TPST1, TREML2, TRIM25, TRIM7, TRPM2, TUBB2A, UBTD1, UPP1, USB1, VNN1, VSIG4, WASF1, WFDC1, WWC3

Down-regulated or lower (250):
AAMP, ABCE1, ABI3, ACSF2, ACSS1, ACVR2A, ADA, AFF3, AGPAT5, AKAP1, ALDH1A1, ALDH3A2, AMER1, ANAPC5, AP1S2, APEX1, APOL3, ARL5A, BMS1, BTBD1, BTN3A3, C1orf174, C2CD2, CAMK2D, CARNMT1,
CASP1, CCDC50, CCSAP, CD1A, CD1C, CD244, CD300LF, CD4, CD74, CD86, CDC42SE2, CDK4, CDKN1C, CEBPZOS, CERKL, CIITA, CLCC1, CNOT6L, CNOT7, COA7, COX18, CREBL2, CTNND1, CTSO, CTSS,
CYP2U1, DAG1, DAPP1, DCTD, DDX10, DDX47, DENND11, DENR, DGLUCY, DHTKD1, DKC1, DNAJC10, DNPEP, DR1, EBAG9, EEF2K, EFNB1, EIF4B, ELK4, ENOPH1, EPB41L2, EXOSC5, FAM135A, FAM162A, FGL2,
FMNL3, G3BP1, GBP4, GGA2, GGCT, GLOD4, GLS, GNGT2, GTF2H3, HACL1, HEG1, HLA-DMA, HLA-DMB, HLA-DOA, HLA-DPA1, HLA-DPB1, HLA-DQA1, HLA-DRA, HLA-DRB1, HNRNPA1, HNRNPR, HSP90AB1, HSPD1, HSPE1, IDH3A,
IMPACT, IPO5, IPO7, IRF8, ITGA4, ITM2C, KDM2B, KDSR, KIT, KLHL5, L3MBTL4, LANCL1, LARS1, LAS1L, LILRA4, LIMD1, LRPPRC, LY75, LYRM4, LYRM7, M6PR, MAGOHB, MBNL1, MBTD1, MCCC1,
MCCC2, MEF2C, METAP1, MMD, MRPL3, MRPL42, MRPS25, MRPS27, MTHFD1, MTR, N4BP2L1, NDC1, NEDD9, NEMP1, NHEJ1, NIT2, NLN, NOLC1, NPM1, NT5DC1, NUB1, NUCKS1, NUCLEOLIN, NUDT21, NUP43,
NUP93, OGFRL1, OSBPL1A, OTUD4, OTULIN, P2RY14, PACSIN1, PAICS, PAQR7, PCCA, PCMTD1, PEA15, PEBP1, PID1, PLD4, PLEKHA2, PLEKHO1, POFUT1, POGK, POLA1, PPARGC1B, PPHLN1, PPIH, PSMA4, PTGDR2,
PTP4A3, PUS7, RAP2A, RASA4, RBBP7, RBFA, RCC2, RCN1, RFTN1, RFX5, RNF114, RPAP3, RPL22, RRP15, RUFY3, SAMD4A, SCAMP5, SCIMP, SCRN1, SEH1L, SET, SETBP1, SETDB2, SEZ6L, SF3A3,
SGPP1, SLC25A13, SLC25A30, SLC41A2, SLC9A7, SMPD3, SNED1, SPART, SPN, SPTSSA, SRC, SRFBP1, SRGAP3, ST3GAL5, SYNJ2BP, TARBP1, TGIF2, THG1L, TIFAB, TIPE1, TMEM170A, TMEM268, TMEM87B, TNFRSF21, TOMM20,
TP53, TPPP3, TRAM1, TRAPPC6A, TRIM44, TRIT1, TSPAN3, TTC27, TXNDC16, ULK2, URI1, UTRN, VHL, WARS1, WDR11, WDR43, WDR46, ZBTB14, ZBTB33, ZFAND1, ZMYM3, ZNF512, ZNF582, ZNRF2, ZZZ3

Set: Scale Mirna Preterm Labor GSE96077 1
Study: GSE96077
